Organism: Homo sapiens
Source: Harmonizome dataset Tahoe Therapeutics Tahoe 100M Perturbation Atlas
Set type: drug perturbation
Association: gene-drug perturbation associations by differential expression of gene following drug perturbation
Measurement: gene expression by RNA-seq

Increased expression (100):
- NAMPT (nicotinamide phosphoribosyltransferase)
- GDA (guanine deaminase)
- CYP1B1 (cytochrome P450 family 1 subfamily B member 1)
- ELL2 (elongation factor for RNA polymerase II 2)
- IGFBP3 (insulin like growth factor binding protein 3)
- FN1 (fibronectin 1)
- PYGL (glycogen phosphorylase L)
- EPB41L3 (erythrocyte membrane protein band 4.1 like 3)
- NPAS2 (neuronal PAS domain protein 2)
- FTH1 (ferritin heavy chain 1)
- RAB3B (RAB3B, member RAS oncogene family)
- CDH11 (cadherin 11)
- CXCL8 (C-X-C motif chemokine ligand 8)
- SPTBN1 (spectrin beta, non-erythrocytic 1)
- SERPINB2 (serpin family B member 2)
- TGFBI (transforming growth factor beta induced)
- SAMD4A (sterile alpha motif domain containing 4A)
- GPRC5A (G protein-coupled receptor class C group 5 member A)
- FAM13A (family with sequence similarity 13 member A)
- OGA (O-GlcNAcase)
- CTSC (cathepsin C)
- AGFG1 (ArfGAP with FG repeats 1)
- ARRDC3 (arrestin domain containing 3)
- FLNB (filamin B)
- PTPN12 (protein tyrosine phosphatase non-receptor type 12)
- PTGR1 (prostaglandin reductase 1)
- ERO1A (endoplasmic reticulum oxidoreductase 1 alpha)
- NEK7 (NIMA related kinase 7)
- SPOCK1 (SPARC (osteonectin), cwcv and kazal like domains proteoglycan 1)
- CD109 (CD109 molecule)
- SLC2A3 (solute carrier family 2 member 3)
- P4HA1 (prolyl 4-hydroxylase subunit alpha 1)
- NDRG1 (N-myc downstream regulated 1)
- RTN4 (reticulon 4)
- TMX4 (thioredoxin related transmembrane protein 4)
- SPAG9 (sperm associated antigen 9)
- ERRFI1 (ERBB receptor feedback inhibitor 1)
- TRIO (trio Rho guanine nucleotide exchange factor)
- DDIT4 (DNA damage inducible transcript 4)
- USP3 (ubiquitin specific peptidase 3)
- RUNX1 (RUNX family transcription factor 1)
- CXCL1 (C-X-C motif chemokine ligand 1)
- STC2 (stanniocalcin 2)
- PABPC1 (poly(A) binding protein cytoplasmic 1)
- TMSB4X (thymosin beta 4 X-linked)
- ITPRID2 (ITPR interacting domain containing 2)
- UHMK1 (U2AF homology motif kinase 1)
- EFNA5 (ephrin A5)
- KMT2E (lysine methyltransferase 2E (inactive))
- RBPJ (recombination signal binding protein for immunoglobulin kappa J region)
- BNIP3 (BCL2 interacting protein 3)
- IL1RAP (interleukin 1 receptor accessory protein)
- NCKAP1 (NCK associated protein 1)
- PJA2 (praja ring finger ubiquitin ligase 2)
- HIF1A (hypoxia inducible factor 1 subunit alpha)
- CLU (clusterin)
- SLC39A8 (solute carrier family 39 member 8)
- NQO1 (NAD(P)H quinone dehydrogenase 1)
- ZNF292 (zinc finger protein 292)
- TPD52 (tumor protein D52)
- BRWD3 (bromodomain and WD repeat domain containing 3)
- NUP58 (nucleoporin 58)
- BMERB1 (bMERB domain containing 1)
- HYCC2 (hyccin PI4KA lipid kinase complex subunit 2)
- XPO1 (exportin 1)
- RAB1A (RAB1A, member RAS oncogene family)
- TMEM144 (transmembrane protein 144)
- SLC7A11 (solute carrier family 7 member 11)
- PRKRIP1 (PRKR interacting protein 1)
- MFSD12 (major facilitator superfamily domain containing 12)
- EPRS1 (glutamyl-prolyl-tRNA synthetase 1)
- PDPK1 (3-phosphoinositide dependent protein kinase 1)
- TNFRSF19 (TNF receptor superfamily member 19)
- ECPAS (Ecm29 proteasome adaptor and scaffold)
- ALDH3A1 (aldehyde dehydrogenase 3 family member A1)
- UBAP2L (ubiquitin associated protein 2 like)
- SH3KBP1 (SH3 domain containing kinase binding protein 1)
- CANX (calnexin)
- SLC6A6 (solute carrier family 6 member 6)
- RASSF8 (Ras association domain family member 8)
- WDR43 (WD repeat domain 43)
- USP37 (ubiquitin specific peptidase 37)
- ADAMTS6 (ADAM metallopeptidase with thrombospondin type 1 motif 6)
- RABGEF1 (RAB guanine nucleotide exchange factor 1)
- MAP1B (microtubule associated protein 1B)
- TFPI2 (tissue factor pathway inhibitor 2)
- UBA6 (ubiquitin like modifier activating enzyme 6)
- TNFAIP3 (TNF alpha induced protein 3)
- PHF21A (PHD finger protein 21A)
- AKR1C2 (aldo-keto reductase family 1 member C2)
- NGLY1 (N-glycanase 1)
- WDFY2 (WD repeat and FYVE domain containing 2)
- COL8A1 (collagen type VIII alpha 1 chain)
- SKAP2 (src kinase associated phosphoprotein 2)
- ATP13A3 (ATPase 13A3)
- KDM6A (lysine demethylase 6A)
- CAMSAP2 (calmodulin regulated spectrin associated protein family member 2)
- IGF2BP3 (insulin like growth factor 2 mRNA binding protein 3)
- TSC22D2 (TSC22 domain family member 2)
- MT2A (metallothionein 2A)

Decreased expression (100):
CD55, PDE4D, VIM, TMSB10, GAPDH, HSP90AA1, PSD3, PDE3A, COL5A2, RPS24, CDH13, RPLP1, PTMA, RPS6, ASPH, UBC, HSP90AB1, LDHA, RPL23, PRKN, TPT1, RPS27A, RPL31, TM4SF1, PLEKHA5,
RPL12, HSP90B1, RPS8, RPL9, RPS12, RPL26, RPS4X, PITPNC1, SEMA3A, S100A10, RPS23, S100A6, NALF1, RPL37A, RPL4, FTL, KIAA0825, PKM, PCBP2, IFIT3, DOCK4, WARS1, VCL, RPL34, RPS19,
RPL36A, DNER, HSPA5, SLC38A2, RPLP0, RPS16, RPLP2, RPS17, NRCAM, P3H2, RPS27, SAR1A, PALLD, EIF4A1, NPM1, NHS, ZSWIM6, RPS5, LMNA, SMYD3, SCD, RPL35A, HDLBP, LSAMP, PTPRM,
AGAP1, RBMS3, ENO1, RPL19, RPL11, EPHA4, HSPD1, ATRX, POTEF, RPL37, RPS25, CUL4A, RPL32, CALM2, BASP1, ABL2, HNRNPC, RPS14, RPS21, ANTXR1, FAM107B, SOD2, CDK6, SET, VDAC1

Gene list: Benztropine (mesylate)_NCI-H460
Benztropine (mesylate) perturbation in NCI-H460 cell line (Tahoe Therapeutics)
